Gene list: LJP005 MCF10A 3H-linsitinib-3.33
Species: Homo sapiens
Database: Enrichr library LINCS L1000 Chem Pert
Set type: genes differentially expressed after treatment with a drug or compound
Resource: https://clue.io/

Up-regulated or higher (38):
CXCR4, SYNE2, THBS1, TFPI2, STAB1, PSIP1, PLXNC1, CEP15, FLRT2, CELF2, LAPTM5, MARCKS, ADAMTS5, TNFSF10, BASP1, APOE, CDH1, TRIL, SRGN, JCHAIN, JUP, TSC22D3, CXCL12, A2M, RGS1,
CPA3, BTG1, IGF1, TFPI, AZGP1, JAK1, SFRP1, PXDN, TGFBR2, IRS2, VAV3, RBPMS, C3

Down-regulated or lower (33):
- STIP1 (stress induced phosphoprotein 1)
- PI3 (peptidase inhibitor 3)
- TREM1 (triggering receptor expressed on myeloid cells 1)
- SLC6A8 (solute carrier family 6 member 8)
- COL3A1 (collagen type III alpha 1 chain)
- CHI3L1 (chitinase 3 like 1)
- SDC4 (syndecan 4)
- GCH1 (GTP cyclohydrolase 1)
- RPS4Y1 (ribosomal protein S4 Y-linked 1)
- BAG2 (BAG cochaperone 2)
- KRT23 (keratin 23)
- F5 (coagulation factor V)
- CADM1 (cell adhesion molecule 1)
- BGN (biglycan)
- EXOSC4 (exosome component 4)
- SATB1 (SATB homeobox 1)
- FOSL1 (FOS like 1, AP-1 transcription factor subunit)
- CCND1 (cyclin D1)
- ASNS (asparagine synthetase (glutamine-hydrolyzing))
- SPP1 (secreted phosphoprotein 1)
- COL1A2 (collagen type I alpha 2 chain)
- ASS1 (argininosuccinate synthase 1)
- ADM (adrenomedullin)
- SOX9 (SRY-box transcription factor 9)
- DLX5 (distal-less homeobox 5)
- G0S2 (G0/G1 switch 2)
- HSPH1 (heat shock protein family H (Hsp110) member 1)
- THY1 (Thy-1 cell surface antigen)
- SCRG1 (stimulator of chondrogenesis 1)
- MAGEA12 (MAGE family member A12)
- ANO1 (anoctamin 1)
- CASP2 (caspase 2)
- SCGB2A1 (secretoglobin family 2A member 1)
